Gene set: Nafamostat (mesylate)_SK-MEL-2
Species: Homo sapiens
Database: Harmonizome dataset Tahoe Therapeutics Tahoe 100M Perturbation Atlas
Description: Nafamostat (mesylate) perturbation in SK-MEL-2 cell line (Tahoe Therapeutics)
Set type: drug perturbation
Association: gene-drug perturbation associations by differential expression of gene following drug perturbation
Measurement: gene expression by RNA-seq

Increased expression (100):
NLGN1 AKAP12 RPL4 GBE1 RPS3 RAD51B IMMP2L CDH13 HSP90B1 ZBTB20 HLA-A EIF1 ANGPTL4 RPS12 HSP90AA1 DHFR HGS RBM25 AKAP9 CENPF SRRM2 EIF4H SET CBX3 RPS2
RPL17-C18orf32 HDAC9 PRRC2C SPIDR USP53 CADM1 ENO2 DHX40 IFI6 MACROD2 PTMA ENO1 ATF4 EFNA5 RPS18 MAML3 LRMDA RPS14 TPM3 SRSF11 LUC7L3 HDAC4 CDC42BPA TLN1 MYO9A
SOX6 OSBPL10 NAALADL2 BRCA1 RNF130 RBM6 HMGB2 NFE2L1 CALM2 HNRNPDL RPL5 PTPN23 HMG20B ANKZF1 RPL26 RPL12 HMGN2 MKI67 GRIK5 ABTB2 ASPH EZR CALD1 SHISA5 PABPN1
PHF14 UACA EIF5B CFAP44 TGFA DYNC2I1 PDE4D TMTC2 DICER1 EXOC4 CEP128 RPL36 STXBP1 KDM5C MAML2 BOD1L1 RPL27 PARP4 MAN1A2 RPS6 DNMT1 SMARCA5 STAU2 RPL37A DCBLD2

Decreased expression (100):
- GAPDH (glyceraldehyde-3-phosphate dehydrogenase)
- FN1 (fibronectin 1)
- FNDC3B (fibronectin type III domain containing 3B)
- HSPA5 (heat shock protein family A (Hsp70) member 5)
- SFTPA2 (surfactant protein A2)
- VIM (vimentin)
- LDHA (lactate dehydrogenase A)
- PMEL (premelanosome protein)
- NRG3 (neuregulin 3)
- VDAC1 (voltage dependent anion channel 1)
- MSI2 (musashi RNA binding protein 2)
- NDRG1 (N-myc downstream regulated 1)
- NEDD4L (NEDD4 like E3 ubiquitin protein ligase)
- PDIA3 (protein disulfide isomerase family A member 3)
- PHLDA1 (pleckstrin homology like domain family A member 1)
- CANX (calnexin)
- PABPC1 (poly(A) binding protein cytoplasmic 1)
- NAMPT (nicotinamide phosphoribosyltransferase)
- SREBF2 (sterol regulatory element binding transcription factor 2)
- SLC39A11 (solute carrier family 39 member 11)
- FMNL2 (formin like 2)
- CXCL8 (C-X-C motif chemokine ligand 8)
- CSDE1 (cold shock domain containing E1)
- LAMP2 (lysosome associated membrane protein 2)
- SERPINE2 (serpin family E member 2)
- UBC (ubiquitin C)
- SPAG9 (sperm associated antigen 9)
- LSAMP (limbic system associated membrane protein)
- PGK1 (phosphoglycerate kinase 1)
- POTEF (POTE ankyrin domain family member F)
- TBL1XR1 (TBL1X/Y related 1)
- FMN1 (formin 1)
- MAP1LC3B (microtubule associated protein 1 light chain 3 beta)
- FRMD4A (FERM domain containing 4A)
- CD44 (CD44 molecule (IN blood group))
- DYNC1H1 (dynein cytoplasmic 1 heavy chain 1)
- MAP4 (microtubule associated protein 4)
- RHOA (ras homolog family member A)
- RAB7A (RAB7A, member RAS oncogene family)
- CLIC4 (CLIC family member 4)
- CLIP4 (CAP-Gly domain containing linker protein family member 4)
- NOTCH2 (notch receptor 2)
- CLTC (clathrin heavy chain)
- ANKRD1 (ankyrin repeat domain 1)
- SOD2 (superoxide dismutase 2)
- BBX (BBX high mobility group box domain containing)
- YWHAZ (tyrosine 3-monooxygenase/tryptophan 5-monooxygenase activation protein zeta)
- ANXA2 (annexin A2)
- WDR45B (WD repeat domain 45B)
- ELL2 (elongation factor for RNA polymerase II 2)
- SMAD3 (SMAD family member 3)
- TFRC (transferrin receptor)
- SMG1 (SMG1 nonsense mediated mRNA decay associated PI3K related kinase)
- IL1RAP (interleukin 1 receptor accessory protein)
- CLINT1 (clathrin interactor 1)
- EPS8 (EGFR pathway substrate 8, signaling adaptor)
- KMT2E (lysine methyltransferase 2E (inactive))
- SETD5 (SET domain containing 5)
- CTNNB1 (catenin beta 1)
- ADAM17 (ADAM metallopeptidase domain 17)
- GARS1 (glycyl-tRNA synthetase 1)
- MSN (moesin)
- G3BP2 (G3BP stress granule assembly factor 2)
- RLIM (ring finger protein, LIM domain interacting)
- TXNRD1 (thioredoxin reductase 1)
- KPNA4 (karyopherin subunit alpha 4)
- ICAM1 (intercellular adhesion molecule 1)
- LOC112694756 (uncharaterized LOC112694756)
- UBE2H (ubiquitin conjugating enzyme E2 H)
- MKLN1 (muskelin 1)
- MORF4L2 (mortality factor 4 like 2)
- GALNT2 (polypeptide N-acetylgalactosaminyltransferase 2)
- HNRNPA2B1 (heterogeneous nuclear ribonucleoprotein A2/B1)
- ZFAND3 (zinc finger AN1-type containing 3)
- RHEB (Ras homolog, mTORC1 binding)
- H3-3B (H3.3 histone B)
- HELZ (helicase with zinc finger)
- TAOK1 (TAO kinase 1)
- APOD (apolipoprotein D)
- TENM1 (teneurin transmembrane protein 1)
- TMEM263 (transmembrane protein 263)
- FOXO3 (forkhead box O3)
- WASF2 (WASP family member 2)
- AFF4 (ALF transcription elongation factor 4)
- TRA2B (transformer 2 beta homolog)
- OXSR1 (oxidative stress responsive kinase 1)
- STAT1 (signal transducer and activator of transcription 1)
- NPC1 (NPC intracellular cholesterol transporter 1)
- CTTN (cortactin)
- RTN4 (reticulon 4)
- FRMD5 (FERM domain containing 5)
- PRKAR1A (protein kinase cAMP-dependent type I regulatory subunit alpha)
- PPFIA1 (PPFI scaffold protein A1)
- HMGA1 (high mobility group AT-hook 1)
- RPS23 (ribosomal protein S23)
- HSPA9 (heat shock protein family A (Hsp70) member 9)
- BRWD3 (bromodomain and WD repeat domain containing 3)
- PPP2CA (protein phosphatase 2 catalytic subunit alpha)
- CTNNA1 (catenin alpha 1)
- UBE2D3 (ubiquitin conjugating enzyme E2 D3)
